Gene list: TFDP2
Species: Homo sapiens
Database: Harmonizome dataset CM4AI KOLF21J CRISPRi Gene Perturbation Atlas
Description: transcription factor Dp-2 (E2F dimerization partner 2). The gene is a member of the transcription factor DP family. The encoded protein forms heterodimers with the E2F transcription factors resulting in transcriptional activation of cell cycle regulated genes. Alternative splicing results in multiple transcript variants. [provided by RefSeq, May 2010] (NCBI Entrez Gene Database, 7029)
Set type: gene perturbation
Association: gene-gene perturbation associations by differential expression of gene A following perturbation of gene B
Measurement: gene expression by RNA-seq

Increased expression (288):
CHRFAM7A, RHCG, CYP26B1, MMP28, GABRB2, KCNE2, PI15, USP50, DRD4, POTEJ, PAX6, BSPH1, CD79A, TMEM236, SIM2, CASS4, CHRNA9, NPPA, GJA5, LRRN4, SPINT4, UBE2L5, PIH1D2, PCDHB4, ZNF396,
TMEM61, ITGBL1, NYX, CFAP141, DUSP10, HEATR9, MROH2B, CD209, TMEM176B, TNFSF15, PEAR1, HGD, PCDHB6, ZFP57, UMOD, CCL1, MAGEA2, CDKN2B, DSG3, SLC22A13, CAPS, ZAP70, ATP1A4, KLLN, LOC105378220,
GPAT2, STEAP4, FGF6, FGF9, OR5A2, DSPP, MEIG1, MT1HL1, MPI, IL2RG, FETUB, TUBB1, SLC30A2, GPR26, SLC23A3, ALPK2, PTGFR, CXCL1, C1orf146, TMEM217, OR5V1, FAM216B, FXYD2, SPATA31H1, CLDN16,
SPI1, DUSP9, C9orf43, FOXN4, ASB5, SPATA25, HNF1B, IL16, NPIPB8, GDF6, PNPLA1, LTB4R2, ROPN1B, EPCIP, H2BK1, CTXND1, H2BW2, DEFB131B, TLNRD1, PLPP4, GUCY1A1, CCDC9B, VSIR, CES4A, OTOS,
LRRC70, FMR1NB, PGA5, FPR2, ASIC3, CFHR3, COX4I2, HLF, HRH1, PLEKHG7, ENPP4, CD5, TSHB, SCGN, SCG2, NKX3-2, OASL, CAPN8, BARX2, PABPC3, ATP2B3, C1QL3, CFAP45, SLC9A2, OR11A1,
SCRT1, C3orf80, CLIP4, HPR, SLC26A4, ASCL5, PCDHGB2, TIGD3, KLF1, APBB1IP, AKNAD1, KCNF1, CD53, COX6A2, RANBP3L, CGB2, WNT7A, IFITM5, DGCR6, CRYBB2, FNDC8, TMEM132E, GAB3, ERICH4, SLC14A1,
EDN3, NXNL1, EFCAB9, GSTT2B, C11orf96, KNCN, PCDH12, ZCCHC12, P2RX2, CLEC1A, MOBP, KCTD19, C1orf105, CAPSL, C11orf42, OPTC, WNT2, CXorf58, RALBP1, SLC36A2, FLRT3, NT5C1B, C20orf144, SVOP, LRRC15,
UTS2B, PTPN20, CTXN2, SIGLEC14, TPTE2, LGALS12, PRH2, OR14J1, GOLGA8T, AMER2, TTC36, SHISA3, SCGB1A1, LAMP3, MAPK11, TEX38, PARP15, ST18, CHRM1, CYP2C19, GPRC5A, TAS2R42, PATE2, BIN2, TRPM8,
TMEM86A, ZMYND10, KIF19, NGB, C17orf107, RHAG, HP, NAT16, APOL6, CLEC7A, GABRD, SMYD1, RAB7B, WFDC10A, FRMPD1, AMBRA1, PEX13, ICA1, PAPOLG, SCFD1, PCDH7, CNNM4, C2orf92, EIF3CL, PTGER3,
PKLR, UBA5, RPS23, SNRPD1, ZNF830, PTPMT1, CENPS, NPM2, MRPL53, GEMIN2, RSRP1, MALRD1, TMEM97, GZMM, OCA2, TMEM147, AURKB, AHRR, AP2S1, GRPEL1, AP4B1, SYP, RPS7, YIF1A, CROT,
ZNF107, TTC33, CIDEB, C16orf89, PYGO2, CDH18, RABAC1, UQCRH, AFAP1L2, TTC32, CLDN6, ITM2A, ZNF462, MAEA, TAOK2, SIPA1L3, SLC39A13, RPS9, PWP1, SRSF4, ASNSD1, EDNRB, AFF2, RPL27A, PLLP,
GRHL3, RNF185, OST4, DERL2, KDELR2, STOML2, SPMIP5, TADA3, SLC11A2, PMPCA, PEX11G, STARD7, KBTBD4

Decreased expression (119):
- CDH22 (cadherin 22)
- SHBG (sex hormone binding globulin)
- RNF32 (ring finger protein 32)
- OR56A1 (olfactory receptor family 56 subfamily A member 1)
- NOXA1 (NADPH oxidase activator 1)
- DPRX (divergent-paired related homeobox)
- CD70 (CD70 molecule)
- CHODL (chondrolectin)
- UNC93A (unc-93 homolog A)
- SAXO5 (stabilizer of axonemal microtubules 5)
- ERICH6 (glutamate rich 6)
- ETV1 (ETS variant transcription factor 1)
- GAL3ST4 (galactose-3-O-sulfotransferase 4)
- PCDHGB7 (protocadherin gamma subfamily B, 7)
- PCDHGB5 (protocadherin gamma subfamily B, 5)
- VSX2 (visual system homeobox 2)
- TMEM235 (transmembrane protein 235)
- KCNAB1 (potassium voltage-gated channel subfamily A regulatory beta subunit 1)
- SLC28A1 (solute carrier family 28 member 1)
- DNAJB2 (DnaJ heat shock protein family (Hsp40) member B2)
- CCDC18 (coiled-coil domain containing 18)
- RASGRP1 (RAS guanyl releasing protein 1)
- LYL1 (LYL1 basic helix-loop-helix family member)
- LURAP1L (leucine rich adaptor protein 1 like)
- BRINP2 (BMP/retinoic acid inducible neural specific 2)
- HES4 (hes family bHLH transcription factor 4)
- ADCY4 (adenylate cyclase 4)
- OTP (orthopedia homeobox)
- ERN2 (endoplasmic reticulum to nucleus signaling 2)
- BTG1 (BTG anti-proliferation factor 1)
- SDR42E2 (short chain dehydrogenase/reductase family 42E, member 2)
- H1-0 (H1.0 linker histone)
- MAP3K4-AS1 (MAP3K4 antisense RNA 1)
- MUC16 (mucin 16, cell surface associated)
- CORO6 (coronin 6)
- VWA7 (von Willebrand factor A domain containing 7)
- SLC37A2 (solute carrier family 37 member 2)
- PNMA8B (PNMA family member 8B)
- AANAT (aralkylamine N-acetyltransferase)
- B4GALNT1 (beta-1,4-N-acetyl-galactosaminyltransferase 1)
- PRPF38B (pre-mRNA processing factor 38B)
- GDI1 (GDP dissociation inhibitor 1)
- MYO1H (myosin IH)
- CNTN5 (contactin 5)
- RFX8 (regulatory factor X8)
- TOMM6 (translocase of outer mitochondrial membrane 6)
- PTER (phosphotriesterase related)
- FAM234B (family with sequence similarity 234 member B)
- PIK3AP1 (phosphoinositide-3-kinase adaptor protein 1)
- TMEM216 (transmembrane protein 216)
- BLTP3B (bridge-like lipid transfer protein family member 3B)
- GOLGA6L9 (golgin A6 family like 9)
- TXNRD3 (thioredoxin reductase 3)
- TPD52L1 (TPD52 like 1)
- IDH3B (isocitrate dehydrogenase (NAD(+)) 3 non-catalytic subunit beta)
- KCNK2 (potassium two pore domain channel subfamily K member 2)
- RASL12 (RAS like family 12)
- METTL15 (methyltransferase 15, mitochondrial 12S rRNA N4-cytidine)
- ASF1A (anti-silencing function 1A histone chaperone)
- NOP53 (NOP53 ribosome biogenesis factor)
- MED10 (mediator complex subunit 10)
- B3GALNT2 (beta-1,3-N-acetylgalactosaminyltransferase 2)
- HTT (huntingtin)
- IRX2 (iroquois homeobox 2)
- CSRNP3 (cysteine and serine rich nuclear protein 3)
- ZNF626 (zinc finger protein 626)
- ASH1L (ASH1 like histone lysine methyltransferase)
- C17orf100 (chromosome 17 open reading frame 100)
- CPN1 (carboxypeptidase N subunit 1)
- NDUFAF7 (NADH:ubiquinone oxidoreductase complex assembly factor 7)
- HAUS3 (HAUS augmin like complex subunit 3)
- PPP1CA (protein phosphatase 1 catalytic subunit alpha)
- TFDP1 (transcription factor Dp-1)
- LPP (LIM domain containing preferred translocation partner in lipoma)
- SHISAL2B (shisa like 2B)
- CLCN6 (Cl-/H+ antiporter 6)
- RPS6KA4 (ribosomal protein S6 kinase A4)
- RANBP10 (RAN binding protein 10)
- ATCAY (ATCAY kinesin light chain interacting caytaxin)
- DCUN1D3 (defective in cullin neddylation 1 domain containing 3)
- CASP8AP2 (caspase 8 associated protein 2)
- EML6 (EMAP like 6)
- HDGF (heparin binding growth factor)
- E2F1 (E2F transcription factor 1)
- DDB2 (damage specific DNA binding protein 2)
- SNX18 (sorting nexin 18)
- GOLGA8B (golgin A8 family member B)
- EXOC7 (exocyst complex component 7)
- DAPK2 (death associated protein kinase 2)
- WARS2 (tryptophanyl tRNA synthetase 2, mitochondrial)
- NQO1 (NAD(P)H quinone dehydrogenase 1)
- TMPO (thymopoietin)
- ZNF207 (zinc finger protein 207)
- GRB14 (growth factor receptor bound protein 14)
- PNMA2 (PNMA family member 2)
- CCPG1 (cell cycle progression 1)
- VARS1 (valyl-tRNA synthetase 1)
- ECHDC3 (enoyl-CoA hydratase domain containing 3)
- MRNIP (MRN complex interacting protein)
- FN3K (fructosamine 3 kinase)
- ARFIP1 (ARF interacting protein 1)
- FAM222A (family with sequence similarity 222 member A)
- HIVEP3 (HIVEP zinc finger 3)
- BTBD1 (BTB domain containing 1)
- ACOT13 (acyl-CoA thioesterase 13)
- GLDC (glycine decarboxylase)
- ELAPOR1 (endosome-lysosome associated apoptosis and autophagy regulator 1)
- GON4L (gon-4 like)
- NCKAP5L (NCK associated protein 5 like)
- C4orf51 (chromosome 4 open reading frame 51)
- ZNF594 (zinc finger protein 594)
- RASSF8 (Ras association domain family member 8)
- BTBD2 (BTB domain containing 2)
- GSPT2 (G1 to S phase transition 2)
- ZNF419 (zinc finger protein 419)
- MAP4K3 (mitogen-activated protein kinase kinase kinase kinase 3)
- DAG1 (dystroglycan 1)
- MROH8 (maestro heat like repeat family member 8)
- SEPHS2 (selenophosphate synthetase 2)
